helveticoside-3770
Homo sapiens, Harmonizome dataset CMAP Signatures of Differentially Expressed Genes for Small Molecules

Set type: small molecule perturbation
Association: gene-small molecule associations by differential expression of gene following small molecule perturbation
Measurement: gene expression by microarray

Increased expression (99):
CCNL1, DMBT1, HNRNPD, GPR87, DUSP1, FOSL2, ABL2, TEX14, PER2, CXCR4, RNMT, CREB5, RHOB, JUN, SAT1, EDN1, IL33R, SGK1, JUND, SNAI1, ID3, SWAP70, H1-6, IL11, PMAIP1,
CLDN1, FRMD4B, ARL14, CLK1, H3C1, PELI1, ZFP36, BTG2, BDNF, H2BC21, TNFSF9, ID4, MAK, H4C5, PPP4R3A, H2AC25, TOB2, ADM, STX3, VAMP1, TXNIP, EGR3, MAFF, GADD45B, RASSF1,
IL6, CDKN1C, GHRHR, RAB30, SLC30A1, MYLIP, CCN2, ETS2, HBEGF, PTGS2, STC2, FOS, CDKN2AIP, H4C4, TENT5C, DDIT3, JUNB, CYP1B1, KLHL25, CD55, H2AC8, H2BC8, ANGPTL4, SRSF5, FOSB,
NR4A2, CCN1, TIPARP, CHAC1, DLX2, CDKN1A, ARID5B, KLF4, PNRC1, BCL6, UGCG, EGR1, ARC, RGS16, TGFB2, SLC19A2, TUFT1, CYP1A1, AFF4, ATF3, PPP1R15A, CLCF1, GEM, RND1

Decreased expression (100):
GEMIN6, TBCCD1, CABYR, PLXNB3, SLITRK5, ZNF668, ZBED8, APBB3, TSC22D4, RWDD2A, DENND2D, SCO2, HOXA11, GNG7, MAP6D1, ASB13, MKS1, IFT70A, TRIM52, SH3TC1, SMARCAL1, BTBD8, FBXL7, DCAF4, PALMD,
C2orf68, RDH14, ANKRA2, GUCY1A1, SETD6, NME5, RHPN1-AS1, TAB1, ZNF365, ATP10D, WDR25, ZNF205, MED31, TENM4, IFIT2, CDC7, GLMN, RSAD1, CYP2R1, PPP1R3D, MAGEH1, RHOBTB2, KRCC1, PCOLCE, HPS6,
BDH1, ARMCX2, GRAMD4, FHOD1, FADD, FANCF, RIOX1, TAF5L, ZNF76, ITGA10, EFNB1, DNAAF2, GPR19, ABHD18, TYW2, NTSR1, BHLHE41, ZNF32, CDKN2C, ARHGAP22, HOXC10, RHOBTB1, PAQR5, SAMD9, NAA80,
CBR3, SLC25A28, SPRY1, ZNF862, TRIM66, GOLGA5, SH3TC2, HPS4, CPT2, SEPHS2, ZNF239, GLT8D1, HDHD3, LYPD3, IFIT1, ITPKB, JRKL, RAB3A, LINC00339, ZNF140, TEDC2, RPGRIP1L, MLYCD, DFFB, NOD1
